Gene set: AD-94-EX35_1uM
Species: Homo sapiens
Database: Harmonizome dataset NIBR DRUG-seq U2OS MoA Box Gene Expression Profiles
Description: Dose=1uM, Pretomanid (Novartis, 456199)
Link: https://pubchem.ncbi.nlm.nih.gov/compound/456199
Set type: drug perturbation
Association: gene-drug perturbation associations by differential expression of gene following drug perturbation
Measurement: gene expression by RNA-seq

Increased expression (1):
- CCNI (cyclin I)

Decreased expression (2):
SF3B6 NDUFS4
